CRCGN012_HEPG2_24H:O24
Homo sapiens, Harmonizome dataset Carcinogenome Chemical Perturbation Carcinogenicity Signatures

1-amino-2,4-dibromoanthraquinone 0.78 um perturbation at 24 h in HEPG2 (Carcinogenome)

Set type: small molecule perturbation
Association: gene-small molecule perturbation associations by differential expression of gene following small molecule perturbation
Measurement: gene expression by L1000 assay

Increased expression (27):
ATP11B GSTZ1 ADRB2 CSK NUDT9 TIAM1 GNAI1 E2F2 HEBP1 NR1H2 NR3C1 MAPKAPK5 DCUN1D4 CDK6 CHMP6 MICALL1 CTSV SNAP25 UBQLN2 TBXA2R ZNF747 PIGB CTNNAL1 ETFA EPHA3
ADGRE5 EDN1

Decreased expression (32):
- GDF15 (growth differentiation factor 15)
- COG7 (component of oligomeric golgi complex 7)
- ST6GALNAC2 (ST6 N-acetylgalactosaminide alpha-2,6-sialyltransferase 2)
- POLR2I (RNA polymerase II subunit I)
- LDHD (lactate dehydrogenase D)
- ADI1 (acireductone dioxygenase 1)
- MAP4K4 (mitogen-activated protein kinase kinase kinase kinase 4)
- LSM5 (LSM5 homolog, U6 small nuclear RNA and mRNA degradation associated)
- PSMB10 (proteasome 20S subunit beta 10)
- TBCB (tubulin folding cofactor B)
- DDIT4 (DNA damage inducible transcript 4)
- GPATCH1 (G-patch domain containing 1)
- CNDP2 (carnosine dipeptidase 2)
- COPG1 (coat protein complex I subunit gamma 1)
- CAPNS1 (calpain small subunit 1)
- HSD17B11 (hydroxysteroid 17-beta dehydrogenase 11)
- NDUFA3 (NADH:ubiquinone oxidoreductase subunit A3)
- TMEM147 (transmembrane protein 147)
- RBM42 (RNA binding motif protein 42)
- NPIPA6 (nuclear pore complex interacting protein family, member A6)
- PSMD8 (proteasome 26S subunit, non-ATPase 8)
- COX6B1 (cytochrome c oxidase subunit 6B1)
- LIN37 (lin-37 DREAM MuvB core complex component)
- SERTAD3 (SERTA domain containing 3)
- RBBP5 (RB binding protein 5, histone lysine methyltransferase complex subunit)
- VAT1 (vesicle amine transport 1)
- EGF (epidermal growth factor)
- ZNF146 (zinc finger protein 146)
- BIRC2 (baculoviral IAP repeat containing 2)
- MMP7 (matrix metallopeptidase 7)
- SUPT5H (SPT5 homolog, DSIF elongation factor subunit)
- XPO7 (exportin 7)
